Organism: Homo sapiens
Source: CM4AI KOLF21J CRISPRi Gene Perturbation Atlas, Harmonizome

Up-regulated genes (228):
PMEPA1, IL5RA, OR2L2, CD34, ANKRD34A, PDE1B, BAIAP3, SOAT1, SLC22A13, ZBED6, PLEKHG7, GP5, HLA-DQA2, SPMIP9, CD53, DRD4, CXCL5, RAMP1, AQP8, SH3TC2, SLC22A11, HRCT1, GLIPR1L2, EOLA1, WFDC5,
C5AR1, MYO1A, KL, ANXA8, PCDHGA2, SH2D6, MLC1, HNRNPU, PABPC5, ICAM5, B4GALT3, CFI, DUSP29, ZBTB42, ERFL, ADAM12, BIRC3, C2orf78, CDH13, RHOXF2B, GJD2, MXRA7, C8orf48, PAX6, CCL15,
ADAMDEC1, EPHB3, SPAG6, LOC114841035, C1GALT1C1L, EDDM3A, TMEM276-ZFTRAF1, PADI3, OR2T8, GAS2L2, KIAA1755, OLFM2, VIT, HCLS1, TNR, VWA3A, TBC1D26, CCDC185, CYP1A1, GDA, BBC3, MYADML2, CFAP97D2, CLCA4, FAM120C,
LCP2, SLC35B1, TEN1, OC90, LRRC74A, BCL7C, GLYAT, APOBEC4, CYP4V2, LGALS4, RGSL1, LOC124906892, KCNK6, SLC35G1, MARCHF1, DRC7, BBS9, RERG, MYO1G, AQP1, NANOS3, NLRP3, LYPD5, MYOM3, USP26,
ZNF212, AOAH, SULT6B1, ARGFX, SPATA46, APOA1, DNASE1L2, THEM6, MYBPHL, EXOSC2, GNL3L, ZMYND15, BDKRB1, GBP4, STK32A, TKTL2, SPHKAP, TRIO, UPK3BL2, MR1, COX8C, SIRPB2, CARD16, PDE6A, FGF18,
DSPP, SOWAHB, HSPB7, LRRC31, NRAS, GULP1, DGKB, SLC25A46, CCDC17, MTHFR, SLC23A3, HIC1, VPS9D1, ADGRF1, C1orf87, TM4SF20, POPDC2, AZIN1, OLFM4, PLA2G4A, PPCS, DDX59, MFSD12, MYLK2, LRRC71,
QTGAL, MSX1, XCL1, EPS8L2, GOLGA2, UGT2A1, DLK2, SAMD9L, SHOX2, SGO2, CRHR1, OR2D2, MLN, PRDM12, MUC6, APOB, DCTN6, BTLA, CHCT1, CDH5, KRT15, WNT10B, TIMM8B, CMTM2, CD79A,
PCDHGB6, TAS2R41, GARIN6, NUP50, DSC1, RAB36, CLIC2, TBC1D10C, ZNF516, GABRA4, ANKRD61, OR2A1, RINL, CAPN9, CXorf58, KBTBD13, IL17REL, MUC5B, RIMS1, SHCBP1, NSUN6, TSSK1B, EBLN1, C3orf22, PCDHA3,
PPCDC, IKZF3, TBCB, ASB15, COL18A1, TEX12, SPMIP3, AWAT1, MAP4K4, SMCO3, HHATL, TRMT6, CD6, PDE7B, SYTL4, HTRA4, TTLL6, SSTR1, GML, S100Z, ACKR3, NYAP2, PLEKHF1, RHEX, COL28A1,
CFTR, RAPSN, TRIM60

Silenced gene: ARMC6
